Organism: Homo sapiens
Source: CM4AI KOLF21J CRISPRi Gene Perturbation Atlas, Harmonizome

Up-regulated genes (205):
DSPP, S100P, BAIAP3, CALHM3, TPPP2, NOTCH2NLR, SSBP4, PLVAP, NME9, ITK, SMIM31, TP63, MUC7, HLA-DQB2, RBM39, NIT2, EHF, HCST, PDF, C10orf105, ADRA2C, GJB4, ANKRD30A, MEIS1, SMPD1,
FAM43B, OR1B1, KCNK4, TECRL, UCN2, STING1, ERICH4, CD300LG, IL22RA2, CD274, LRG1, DEFB134, HEATR1, SPRYD7, SFTPB, FBXO32, STKLD1, VRK1, TBX15, DCLRE1A, MRC1, CHRNB3, CERKL, DAB1, TBC1D3I,
SLC28A2, ATP13A5, SPNS3, KRT81, PDS5B, ZSCAN5B, CYP2C18, STX8, ACKR5, APLN, FMOD, SERPINA10, SMIM43, IQCN, HPR, DAO, IRF5, NOTCH2NLB, RGS8, LYL1, C20orf204, OR4D2, PENK, ASB9, ATP5PD,
ITGAL, TUBAL3, SSTR5, LRRIQ4, TRAM1L1, SPAG8, MUC20, LRRC55, OTOP2, RAB1A, CTAGE9, AIFM1, TMEM40, FAM177B, CAMK2N2, SLU7, CELA3B, SMIM23, CYP4Z1, GLOD5, TMEM225B, SPI1, OTUD6A, TMEM156, PRKACA,
IFITM5, MXI1, SPATA3, SAMD7, MAG, PPP1R14C, MUC16, CYP4A22, VAMP7, ASB17, OR5V1, WDR64, C2orf78, CREG1, XKR7, BSND, PRTN3, CASQ1, ETV2, PXT1, UROC1, CAMK2A, MUCL3, CFP, TRIM67,
CFAP119, APLNR, MYOM3, RBBP8NL, SLC12A3, NSD3, TRAPPC3L, TMEM238L, SPDYE2B, CENPC, IRX3, LY6G6C, SLC7A13, DPM3, GHRH, PTPRQ, OOSP1, SLC4A1, CAMK1G, ASIC5, FLRT1, DGAT2L6, TNNT2, KIRREL2, EPX,
PSORS1C1, RUNX3, POLD3, LRRN4CL, SLC6A1, CFAP47, NR4A3, ACTR5, THPO, ZNF285, C12orf43, TSPAN8, TMEM121, NT5C1B, CIROZ, DEPDC1B, TCAP, SYT15, HES2, SH3GL2, CFDP1, NF1, LRRC74A, REELD1, RAB39B,
PLEK2, SPINK4, KLK2, CCDC70, RAG1, FAM131C, SPATA31G1, MUSK, UPK3BL2, PSMA8, HLTF, CIMAP1D, NHEJ1, CYSLTR1, CD300LF, SPATA22, CCP110, NCF1, AICDA, ARHGEF4, RHCG, ONECUT3, SNAPC2, ESM1, LTF,
CTSS, THBD, CEP97, FXYD3, SIX1

Silenced gene: WIZ
